# BRD-K78419283

Organism: Homo sapiens
Source: Harmonizome dataset LINCS L1000 CMAP Chemical Perturbation Consensus Signatures
Set type: small molecule perturbation
Association: gene-small molecule associations by differential expression of gene following small molecule perturbation
Measurement: gene expression by L1000 assay

Increased expression (7):
- DFFA (DNA fragmentation factor subunit alpha)
- TLR5 (toll like receptor 5)
- RPLP0 (ribosomal protein lateral stalk subunit P0)
- PMPCA (peptidase, mitochondrial processing subunit alpha)
- CROCCP3 (CROCC pseudogene 3)
- ASCL3 (achaete-scute family bHLH transcription factor 3)
- KATNIP (katanin interacting protein)

Decreased expression (7):
POLR2I, COX6B1, TMEM147, NR1I2, CAPNS1, NOS3, SDHAF1
